Organism: Homo sapiens
Source: Enrichr library LINCS L1000 Chem Pert
Set type: genes differentially expressed after treatment with a drug or compound
Resource: https://clue.io/

Up-regulated or higher (64):
- ABCA8 (ATP binding cassette subfamily A member 8)
- ABL1 (ABL proto-oncogene 1, non-receptor tyrosine kinase)
- ABLIM1 (actin binding LIM protein 1)
- AHNAK (AHNAK nucleoprotein)
- AKAP12 (A-kinase anchoring protein 12)
- ANXA1 (annexin A1)
- ANXA2 (annexin A2)
- ARL4C (ARF like GTPase 4C)
- ATF3 (activating transcription factor 3)
- BAG3 (BAG cochaperone 3)
- BBX (BBX high mobility group box domain containing)
- BHLHE40 (basic helix-loop-helix family member e40)
- BTG2 (BTG anti-proliferation factor 2)
- C7 (complement C7)
- CCND2 (cyclin D2)
- CDKN1A (cyclin dependent kinase inhibitor 1A)
- CDKN1B (cyclin dependent kinase inhibitor 1B)
- CEBPD (CCAAT enhancer binding protein delta)
- CHRDL1 (chordin like 1)
- CLU (clusterin)
- DUSP5 (dual specificity phosphatase 5)
- EGR1 (early growth response 1)
- ETS1 (ETS proto-oncogene 1, transcription factor)
- FOSB (FosB proto-oncogene, AP-1 transcription factor subunit)
- FZD7 (frizzled class receptor 7)
- GADD45A (growth arrest and DNA damage inducible alpha)
- GADD45B (growth arrest and DNA damage inducible beta)
- HES1 (hes family bHLH transcription factor 1)
- HOPX (HOP homeobox)
- HSPB8 (heat shock protein family B (small) member 8)
- IER3 (immediate early response 3)
- IGF1R (insulin like growth factor 1 receptor)
- IL6 (interleukin 6)
- INSIG1 (insulin induced gene 1)
- IRS2 (insulin receptor substrate 2)
- ITIH5 (inter-alpha-trypsin inhibitor heavy chain 5)
- ITM2A (integral membrane protein 2A)
- JUN (Jun proto-oncogene, AP-1 transcription factor subunit)
- KCTD12 (potassium channel tetramerization domain containing 12)
- KLF4 (KLF transcription factor 4)
- KLF6 (KLF transcription factor 6)
- LIF (LIF interleukin 6 family cytokine)
- MAF (MAF bZIP transcription factor)
- MAFF (MAF bZIP transcription factor F)
- MYC (MYC proto-oncogene, bHLH transcription factor)
- NAV3 (neuron navigator 3)
- NCAM1 (neural cell adhesion molecule 1)
- NFIL3 (nuclear factor, interleukin 3 regulated)
- NR3C1 (nuclear receptor subfamily 3 group C member 1)
- NR4A1 (nuclear receptor subfamily 4 group A member 1)
- NR4A2 (nuclear receptor subfamily 4 group A member 2)
- NR4A3 (nuclear receptor subfamily 4 group A member 3)
- PID1 (phosphotyrosine interaction domain containing 1)
- PTN (pleiotrophin)
- RHOB (ras homolog family member B)
- SGK1 (serum/glucocorticoid regulated kinase 1)
- SMAD3 (SMAD family member 3)
- SNHG32 (small nucleolar RNA host gene 32)
- SRPX (sushi repeat containing protein X-linked)
- TIPARP (TCDD inducible poly(ADP-ribose) polymerase)
- TNFAIP3 (TNF alpha induced protein 3)
- TSC22D3 (TSC22 domain family member 3)
- TUFT1 (tuftelin 1)
- ZFPM2 (zinc finger protein, FOG family member 2)

Down-regulated or lower (38):
CEACAM1 CFB CHI3L1 COL5A1 COMP CP DDC GAL GPR88 GUCY1A1 GUSBP11 HAT1 HOXA10 HOXA5 HPGD IGHM IGKC IGL ITGAM KIF20A LAPTM4B LPL LRRC15 LYSET MAN1A1
MCTP1 MMP11 MMP12 NETO2 NREP OLFM4 PLS1 PPBP PRAME PRKAR2B SLC16A3 SORT1 SPP1

Set: LJP006 MDAMB231 3H-QL-XII-47-0.37
